NEPRO
Homo sapiens, CM4AI KOLF21J CRISPRi Gene Perturbation Atlas, Harmonizome

Up-regulated genes (438):
IFT70A, ADAM20, PARP15, HACL2, CCDC180, EMILIN2, LRRC37A, ABCB9, RPS4X, GRIN3A, UNC13D, CACNA1E, MATN1, MCAT, USP21, MRGPRF, NPB, SLC10A4, NUTM2G, ST3GAL1, HAP1, EBF3, PCDHB3, SLC4A7, DSCAML1,
NXNL2, MCF2, CFAP57, PLEKHM1, CDK2AP2, H2BC21, GOLGA6L9, MMP17, ZNF226, GPHA2, ZNF222, GPNMB, PITPNM3, ZNF557, LAT2, LOC128125816, NIPSNAP3B, KDM6B, KLHL11, NKPD1, CCT2, LRRIQ4, TESK1, RPS24, APBB1,
BEST4, NOP9, SAXO5, ABCC2, ZNF408, SLC51A, CDH10, ATP6V1C2, SCART1, SLC35A2, DRC10, PGLYRP1, SEMA6C, CCDC74A, CLDND2, ABHD14B, ASCL2, RAB9B, GFRA2, KLRB1, LOXHD1, ZNF517, SYNDIG1L, RBBP9, CA12,
ZNF296, CNOT2, ASXL3, SGK2, CFAP210, GNAT2, PSMA3, CHMP6, TLL1, PRDM5, UTP6, FAXC, STYK1, PHC2, HELZ2, ZNF554, CNBP, SSUH2, NFKBIZ, VWA1, SLC13A4, PCDHA4, PDE12, ZFP57, C2CD4C,
FAT3, DNAJB9, TMEM204, IMPG1, PGK1, TSSK3, EDNRB, DEGS2, FGF22, TDRD6, ZBTB16, MMP26, CRTC2, DNAJC30, CRB2, RPS6KA4, PLAAT5, RPL11, DEPTOR, ZNF641, TUBA8, CFAP43, CIART, KBTBD6, TLR4,
G6PC3, CMSS1, CD7, PCDHB10, AKR1E2, SPIN4, VPS9D1, TUBG2, ARL3, KCTD10, NIPAL3, LIPG, DNAJC15, CD19, RUMY1, EID2B, OPRM1, PTCH2, FOXO6, PIERCE2, COX7A2, EYA2, CYB561D2, PARM1, SLITRK1,
CCNDBP1, SMC1B, VWA2, GAL, C6orf163, KCNA5, DRC3, STARD5, C20orf204, SCTR, MROH5, ACTR10, MMAA, EIF3F, ALDH1A2, AP4B1, TNFSF4, DBF4B, CDHR3, LSM11, RBSN, ZBBX, DENND2C, CHST10, CNTD1,
RAD17, CTH, ARHGAP30, TMEM200C, MARCHF10, PANX2, LIG4, LAMP1, TMEM243, ANKFN1, RPS2, NPIPA7, ZFP36, PCSK1N, ZFP28, P2RX1, PLCXD2, PNLDC1, PARG, RHBG, TIMM17B, GHDC, CD36, VEGFC, ZNF841,
F2RL2, FLCN, DNAJC28, FAM216B, TLN2, ZNF304, C5orf58, CPNE1, LMNTD2, INAFM1, HRH1, PUF60, MRPL18, ANAPC2, IL17C, PAX7, GPR162, CHAD, C1orf232, ADGRA2, CTC1, CCDC106, GPR108, BLTP1, C3,
CASP7, SOD3, CFAP61, ACRV1, COL20A1, PPP2R5B, VSIG10L2, NOTCH2NLA, FHIP1B, TMEM240, ACTR5, NPR2, SLC8A3, MYCT1, RPS8, TEX53, RBPJL, LAMA3, KASH5, BAZ2A, HTR3E, NBPF20, RTP1, RNF208, CTRL,
ACADL, LSMEM2, PLXNC1, MMP21, SLC26A6, LHFPL3, JAKMIP1, DUS3L, CDADC1, KIF14, CCDC25, MAPK8IP2, RPLP1, FAM156A, SYNPO2L, TOM1, RAB12, BTN3A1, USP51, REEP1, COX6C, PABPC5, SCIMP, SLC45A4, SLC24A1,
SPPL2A, BTN2A2, CACNA1H, FAM161B, PICK1, TNFSF9, ACRBP, CC2D2B, SPIB, PDE2A, MGAM, PYGO1, DYNLT2, NRBP2, PLD6, TTC7B, ZSCAN21, KLK8, ACSBG2, CLRN1, MPIG6B, SPDYE5, NPM2, CADM4, EXOC3L2,
ABHD12B, RPL18, NTF3, RGS13, ATXN7L2, CSTB, LKAAEAR1, EMP1, MYMX, PLEKHO2, RPS10, SOX21, SLC25A18, TMEM236, ATP6V0E2, FNDC5, PLEKHG6, CHST3, VPREB3, MINDY4B, CYP2J2, SPIN2B, RPL12, ZNF492, NOD2,
SPATA1, ST8SIA1, NTNG2, ZNF776, C1orf216, ST8SIA3, LOC102723564, CYP19A1, KCTD12, PASD1, GSTM2, TMEM52B, CSRP1, ALDH5A1, HEYL, MORN3, HTATSF1, LDLRAD2, CDC42EP2, POP5, ZHX1, CALHM6, C17orf100, LYST, ZNF175,
CDKL4, PRSS57, LMF2, ANO9, RPL10A, STAC2, FGF14, HROB, FLT3LG, KEL, ZNF454, TMEM102, RPS18, CNTN3, PLEKHB1, DUSP28, NOMO2, PRNP, LRRC38, CC2D1B, KISS1R, FAM194C, ZNF678, NAT2, MEX3B,
CNNM1, SCN4B, VAMP5, SMIM3, RNASEL, MEOX2, ESRRB, HRH3, SAMHD1, TFAP2A, MYT1, RGS10, TOR3A, C19orf67, RGPD8, UBE2QL1, AFAP1L2, ZNF225, FAAH, CD276, SYT15B, ABCG2, NRG2, BST2, LSMEM1,
PSD4, ZBED8, IFFO2, KIAA0513, ASNS, RPL28, CD27, NFATC1, NRSN2, NAALADL1, SLC35C1, ARHGAP4, C2orf72, ABCD1, GPR153, PRAP1, DDIT3, CRMP1, RPL23, WDR31, CIMIP5, ACY1, RSPH4A, SPHK1, HORMAD2,
ADAP1, RNF7, ZNF530, PLPPR2, SYCE1L, CLDN18, KIF21B, UBL7, MAT1A, RGSL1, DNAJC4, XK, TEX19
